# CPC004 MCF7 6H-BRD-A75409952 (wortmannin)-10.0

Organism: Homo sapiens
Source: Enrichr library LINCS L1000 Chem Pert
Set type: genes differentially expressed after treatment with a drug or compound
Resource: https://clue.io/

Up-regulated or higher (71):
- CLEC4A (C-type lectin domain family 4 member A)
- SYNE2 (spectrin repeat containing nuclear envelope protein 2)
- CCNA2 (cyclin A2)
- GTF2H3 (general transcription factor IIH subunit 3)
- PAGR1 (PAXIP1 associated glutamate rich protein 1)
- PTK2B (protein tyrosine kinase 2 beta)
- CHRNG (cholinergic receptor nicotinic gamma subunit)
- ADH5 (alcohol dehydrogenase 5 (class III), chi polypeptide)
- AK2 (adenylate kinase 2)
- CCKBR (cholecystokinin B receptor)
- CBLL1 (Cbl proto-oncogene like 1)
- PDLIM4 (PDZ and LIM domain 4)
- CASP10 (caspase 10)
- COLQ (collagen like tail subunit of asymmetric acetylcholinesterase)
- CLASP2 (cytoplasmic linker associated protein 2)
- EIF3A (eukaryotic translation initiation factor 3 subunit A)
- CLEC16A (C-type lectin domain containing 16A)
- CAPN10 (calpain 10)
- CDC42EP4 (CDC42 effector protein 4)
- GAR1 (GAR1 ribonucleoprotein)
- CAMK2B (calcium/calmodulin dependent protein kinase II beta)
- AP3S2 (adaptor related protein complex 3 subunit sigma 2)
- TLCD3A (TLC domain containing 3A)
- OTUB1 (OTU deubiquitinase, ubiquitin aldehyde binding 1)
- CGGBP1 (CGG triplet repeat binding protein 1)
- RECK (reversion inducing cysteine rich protein with kazal motifs)
- FAM184A (family with sequence similarity 184 member A)
- HCCS (holocytochrome c synthase)
- VCAM1 (vascular cell adhesion molecule 1)
- COMMD8 (COMM domain containing 8)
- CPN2 (carboxypeptidase N subunit 2)
- NVL (nuclear VCP like)
- DENR (density regulated re-initiation and release factor)
- COL4A3 (collagen type IV alpha 3 chain)
- AMACR (alpha-methylacyl-CoA racemase)
- NPHP4 (nephrocystin 4)
- DBP (D-box binding PAR bZIP transcription factor)
- APRT (adenine phosphoribosyltransferase)
- CHP2 (calcineurin like EF-hand protein 2)
- ETV2 (ETS variant transcription factor 2)
- ADCY3 (adenylate cyclase 3)
- TRIM13 (tripartite motif containing 13)
- FERMT2 (FERM domain containing kindlin 2)
- AQP7 (aquaporin 7)
- COX7A2 (cytochrome c oxidase subunit 7A2)
- FRS2 (fibroblast growth factor receptor substrate 2)
- KIRREL1 (kirre like nephrin family adhesion molecule 1)
- SORBS3 (sorbin and SH3 domain containing 3)
- ELP4 (elongator acetyltransferase complex subunit 4)
- CRYZ (crystallin zeta)
- DYRK2 (dual specificity tyrosine phosphorylation regulated kinase 2)
- CST6 (cystatin E/M)
- GNL3L (G protein nucleolar 3 like)
- MVB12B (multivesicular body subunit 12B)
- DACT1 (dishevelled binding antagonist of beta catenin 1)
- BCL10 (BCL10 immune signaling adaptor)
- GYS1 (glycogen synthase 1)
- DNAH6 (dynein axonemal heavy chain 6)
- STK38 (serine/threonine kinase 38)
- FN1 (fibronectin 1)
- PROS1 (protein S)
- EI24 (EI24 autophagy associated transmembrane protein)
- CSN3 (casein kappa)
- LOC440434
- GPER1 (G protein-coupled estrogen receptor 1)
- ABCC5 (ATP binding cassette subfamily C member 5)
- FDFT1 (farnesyl-diphosphate farnesyltransferase 1)
- QKI (QKI, KH domain containing RNA binding)
- HIGD1B (HIG1 hypoxia inducible domain family member 1B)
- CD209 (CD209 molecule)
- ACTB (actin beta)

Down-regulated or lower (48):
- NUSAP1 (nucleolar and spindle associated protein 1)
- APBB2 (amyloid beta precursor protein binding family B member 2)
- CUL4B (cullin 4B)
- ETF1 (eukaryotic translation termination factor 1)
- DRAM1 (DNA damage regulated autophagy modulator 1)
- EED (embryonic ectoderm development)
- AP1M2 (adaptor related protein complex 1 subunit mu 2)
- CDC14B (cell division cycle 14B)
- PCLAF (PCNA clamp associated factor)
- CLASP2 (cytoplasmic linker associated protein 2)
- ATP6V1D (ATPase H+ transporting V1 subunit D)
- TBC1D1 (TBC1 domain family member 1)
- BTD (biotinidase)
- ITCH (itchy E3 ubiquitin protein ligase)
- PRB1 (proline rich protein BstNI subfamily 1)
- FEV (FEV transcription factor, ETS family member)
- ATP2C1 (ATPase secretory pathway Ca2+ transporting 1)
- GUCY1A2 (guanylate cyclase 1 soluble subunit alpha 2)
- ALDH6A1 (aldehyde dehydrogenase 6 family member A1)
- HOXA10 (homeobox A10)
- HNRNPAB (heterogeneous nuclear ribonucleoprotein A/B)
- GOSR2 (golgi SNAP receptor complex member 2)
- AKR1B1 (aldo-keto reductase family 1 member B)
- INPP5B (inositol polyphosphate-5-phosphatase B)
- CILP (cartilage intermediate layer protein)
- GFRA3 (GDNF family receptor alpha 3)
- CEP85 (centrosomal protein 85)
- BCL6 (BCL6 transcription repressor)
- MELK (maternal embryonic leucine zipper kinase)
- PPID (peptidylprolyl isomerase D)
- CACNA1I (calcium voltage-gated channel subunit alpha1 I)
- GDI2 (GDP dissociation inhibitor 2)
- MLN (motilin)
- MTCL1 (microtubule crosslinking factor 1)
- CDK19 (cyclin dependent kinase 19)
- FRS3 (fibroblast growth factor receptor substrate 3)
- HUNK (hormonally up-regulated Neu-associated kinase)
- BCKDHB (branched chain keto acid dehydrogenase E1 subunit beta)
- HSPH1 (heat shock protein family H (Hsp110) member 1)
- PKLR (pyruvate kinase L/R)
- KAZALD1 (Kazal type serine peptidase inhibitor domain 1)
- IMPG2 (interphotoreceptor matrix proteoglycan 2)
- CHRNA5 (cholinergic receptor nicotinic alpha 5 subunit)
- ZNF329 (zinc finger protein 329)
- ERVMER34-1 (endogenous retrovirus group MER34 member 1, envelope)
- NR4A3 (nuclear receptor subfamily 4 group A member 3)
- ZNF586 (zinc finger protein 586)
- ITGA4 (integrin subunit alpha 4)
